Gene list: Sle Pbmc Rna-Seq GSE122459 1
Species: Homo sapiens
Database: Enrichr library RNAseq Automatic GEO Signatures Human
Study: GSE122459
Set type: genes differentially expressed between conditions of a GEO RNA-seq study

Up-regulated or higher (250):
ABCA1, ABCA9, ABHD18, AC010970.2, ACBD7, ACSM2A, ADAR, AFF1, AFF4, AGO3, AGRN, AK7, AP3B2, APLP1, ARF6, ARFGEF2, ARID5B, ARK2N, ASAP1, ASB4, ASXL2, ATF7IP, ATP11C, ATP5MGL, B3GNT2,
BAZ1A, BCL10, BCL6, BMPR2, BRCA2, BRWD3, BTBD19, C4BPB, CACNA1E, CARINH, CCDC71L, CCR1, CD83, CDKN1A, CEACAM1, CENPUP2, CHRM4, CHRNB2, CNN2P1, CNOT4, CPEB2, CPEB4, CSNK1G1, CSRNP1, CSRP2,
CTBS, CXCL8, CYP27C1, DDX60, DGKH, DNAH17, DOCK4, DPY19L2P1, DTX3L, DUSP5, DYRK1A, EFCAB6, EGR3, EIF2AK2, EIF4E3, ELN, EPSTI1, ERBIN, ERO1A, ESRP2, ESRRG, FAM107A, FAM8A1, FAM91A1, FBXL20,
FFAR2, FMR1, FNDC3A, GABRA4, GALNT15, GALNT16, GAPVD1, GBP6, GK, GMFB, GOLGB1, GPR155, GPR3, GTPBP1, H1-10, H1-2, HELB, HELZ2, HERC5, HERC6, HIVEP1, HYCC2, IFI44, IFI44L, IFI6,
IFIH1, IFIT5, IGFL2, IKZF4, IL1RN, INO80D, IRGQ, ISG15, KDM7A, KIAA0825, KIAA1958, KLF6, KRAS, KREMEN1, LAMA1, LCLAT1, LCOR, LDHAL6CP, LGALS3BP, LIN54, LIN7C, LIPG, LKAAEAR1, LONRF1, LPAR3,
LRRC58, LY6E, LYG2, MAFB, MAFF, MAN1A2, MAP3K1, MAP3K2, MAP6D1, MAPK8IP1, MARCKS, MAS1, MED13, METTL21EP, MINDY2, MRLN, MTND4P14, MTND5P14, MUC1, MX2, MYH10, NACA4P, NAMPT, NAPA, NBEAL1,
NCOA2, NF2, NFAT5, NFKBIA, NFKBIZ, NOX5, NSUN3, ONECUT3, OPRD1, OSBPL8, OTUD1, PANK3, PARP11, PARP14, PARP9, PCGF5, PEX11G, PGAP1, PHACTR2, PHIP, PIGB, PIKFYVE, PIM3, PLA2G4D, PLA2G4F,
PLEKHG2, POU2F1, PPM1K, PPP1R15B, PRM3, PRMT1P1, PROK2, PSMD10P2, PTBP3, PURB, RASGEF1B, RC3H1, RC3H2, REC8, RICTOR, RNF213, RO60, RP11-1348G14.6, RP11-20I23.3, RP11-211G3.2, RP11-468E2.4, RP11-484L7.2, RP11-613F22.6, RP11-69H7.2, RP5-1049G16.4,
RP5-1063M23.3, RP5-966M1.7, RPL23AP34, RUBCN, SBNO1, SENP1, SLC37A1, SMCHD1, SMG1P1, SP100, SP110, SPAG1, SPC24, SPEN, SRGAP2C, STAT1, STK33, STYX, TAB3, TFPI, TINCR, TMEM119, TMEM213, TNRC6B, TPGS2,
TRANK1, TRIB1, TRIP12, TSKS, TTYH1, TULP4, UBALD2, UBE2J1, UBE2W, UBR2, USF3, VCPIP1, VPS13C, WFDC1, XRCC2, XRN1, YAF2, ZBTB8B, ZCCHC2, ZNF37A, ZNF460, ZNF484, ZNF678, ZNFX1, ZRSR2P1

Down-regulated or lower (250):
AAMP ABCD4 ABCF3 AC007325.1 AC241377.1 ACAD10 ACAD8 ACADVL ACVR2A ADAMTS1 ADHFE1 AIRIM ALKBH2 AP1G2 AP4B1 APEH APEX1 APRT ARFGAP2 ARHGEF19 ARMC6 ARPC4-TTLL3 ASB1 ATP5MF-PTCD1 AZIN2
BCL2L2-PABPN1 BCRP3 BCS1L C11orf21 C1orf115 CACNA2D3 CAPN5 CCDC137 CCS CD1C CD247 CDHR1 CDK5RAP3 CENPBD1P CFAP20 CLEC4C CLK2 COL13A1 COQ8A COQ9 COX19 CREB3L4 CRY1 CRYL1 CSMD1
CTD-2319I12.10 CTD-3214H19.16 CUX2 CXXC1 CYB561D1 D2HGDH DBR1 DCAF8 DDX19B DDX27 DDX39B DDX56 DHX16 DHX38 DLG5 DMAP1 DNASE1L3 DOK4 DTNA EEF1A1P24 EEF1A1P6 EEF1B2 EEF1G EIF2B4 EIF2B5
EIF2D EIF3D EIF3L ELP5 EMC1 EOLA2 EPB41L1 EPHA2 ERCC3 FAM131B FAM156A FAT4 FBL FEZ1 GANAB GATD1 GDI1 GDPD3 GGA3 GOLGA1 GPAT4 GPN1 GTF2H4 GTF3C5 HADHA
HMGN3 HS3ST3A1 HTR3A IMP3 ITGB1P1 JMJD8 KIFBP KLHDC3 KLRB1 LAMP5 LDB2 LGR4 LILRA4 LPAL2 LRRC36 LRRC37A16P LTBP2 LZTR1 METTL17 MFNG MGMT MKKS MRPL30 MTCO2P12 NAALADL1
NADSYN1 NAT9 NCR3 NDRG2 NDUFV3 NEURL4 NFYB NLE1 NOL6 NOP9 NPR2 NPRL2 NR2C2AP PAFAH2 PAXX PCYOX1 PEX5 PGAP3 PLXDC1 PMM1 POLR2G PPP2R1A PQBP1 PRKCSH PRPF19
PRPF3 PRPF31 PRPF4 PRPF6 QARS RASA4CP RBL2 RECK RGL2 RIMS3 RNASEH2C RP11-108M9.5 RP11-175P19.2 RP11-203M5.6 RP11-286N22.8 RP11-382B18.5 RP11-408P14.1 RP11-550F7.1 RP11-763B22.3 RPL10 RPL13AP5 RPL14P1 RPL17-C18orf32 RPL3 RPL4
RPL6P27 RPS2P46 RPS2P5 RPS7P1 RUSF1 RXRB S100A1 SAMM50 SARS1 SAXO2 SCARA5 SCRN2 SERPINF1 SERPINH1 SH3BP4 SIGLEC17P SLC12A3 SLC29A3 SLC46A1 SLC4A10 SLC4A3 SLC7A6OS SMPD3 SPNS3 SPOUT1
STK25 STRIP1 SULT1A3 SYNGR1 TAF15 TBC1D10A TCEAL1 TEX261 THOC6 TIFAB TIMM13 TMEM109 TMEM185A TMEM203 TNFRSF10D TOP3B TRBV6-4 TRDV2 TRIM16 TRIM68 TRMT2A TSR2 TTC13 UNC45B UPF3B
URGCP USP20 UTP4 UXT VPS16 VPS28 WASH3P WDR45 WDR46 WDR82 WDR83 XCL1 ZBTB48 ZFAND2B ZFAT ZGPAT ZNF180 ZNF202 ZNF337 ZNF436 ZNF513 ZNF600 ZNF692 ZNF76 ZSCAN26
